Gene list: NAGPA
Species: Homo sapiens
Database: Harmonizome dataset LINCS L1000 CMAP CRISPR Knockout Consensus Signatures
Description: N-acetylglucosamine-1-phosphodiester alpha-N-acetylglucosaminidase. Hydrolases are transported to lysosomes after binding to mannose 6-phosphate receptors in the trans-Golgi network. This gene encodes the enzyme that catalyzes the second step in the formation of the mannose 6-phosphate recognition marker on lysosomal hydrolases. Commonly known as 'uncovering enzyme' or UCE, this enzyme removes N-acetyl-D-glucosamine (GlcNAc) residues from GlcNAc-alpha-P-mannose moieties and thereby produces the recognition marker. This reaction most likely occurs in the trans-Golgi network. This enzyme functions as a homotetramer of two disulfide-linked homodimers. In addition to having an N-terminal signal peptide, the protein's C-terminus contains multiple signals for trafficking it between lysosomes, the plasma membrane, and trans-Golgi network. [provided by RefSeq, Jul 2008] (NCBI Entrez Gene Database, 51172)
Link: https://ncbi.nlm.nih.gov/gene/51172
Set type: gene perturbation
Association: gene-gene associations by differential expression of gene A following perturbation of gene B
Measurement: gene expression by L1000 assay

Increased expression (248):
HSPA1A, LEF1, EMP1, XIC, H2AC6, ASNS, CHAC1, LY96, CXCL13, TRIB3, SYNE3, ATF3, POLE2, GCH1, DUSP5, S100A8, MMP9, MIR22HG, APOBEC3B, NIBAN1, HPGD, FABP4, LGALS13, PMAIP1, CHPT1,
NFE2L2, CCL20, H2BC12, BST2, IGF2BP3, ALDH1A1, CD9, USP6NL, KRT15, H2BC5, SULT1C2, RHCG, PLBD1, DHRS2, HK2, CKS2, NEAT1, SPRR2B, GULP1, KRT13, CXCL10, LSM5, ADPRM, ARG2, MYO1C,
PFDN4, HOXC6, IL6ST, PDCD10, COPS2, CHIC2, MAGEA1, TBC1D9, HBD, ESR1, DEPP1, FXYD3, CD55, TGDS, CHI3L1, DCUN1D4, IFI27, ETNK1, PKP1, PTER, MOSPD1, MAPK6, SLC30A1, TMPRSS11E, TSPAN6,
ITGA6, SPINK5, CGRRF1, VAMP8, ABHD3, PITX3, DCPH1, ZNF281, LIPT1, TPST2, MAT2B, DDI2, MICB, STC2, NAV3, SNAP23, H2BC9, SCPEP1, HSD17B2, SPRR1B, CLDND1, COX7B, RCHY1, RND3, ANKRD12,
NAT1, UPP1, MEF2A, CCNG2, RNF14, KLF4, IKBKE, S100P, HSPH1, CHI3L2, BLVRB, ARL4A, CCDC59, RNF6, MRPL35, CRCT1, MED21, METTL18, TSPO, KRT16, BIRC3, SPINK1, OFD1, IGFBP2, LAMTOR3,
BMAL2, SPRR3, CEP76, WTAP, RSL24D1, S100A9, S100A10, PEX3, ISG20, SSX1, PSAT1, PPIC, GSAP, PI3, PWP1, CXCL11, TACSTD2, MOB4, RIGI, CEBPG, RIT1, MOCOS, SERPINB9, UFM1, ALG6,
S100A12, ZNF277, ATP6V1C1, KRT5, MAGEA4, OSBPL11, AKR1B10, MAGEA3, UPF3B, KCTD9, UNC45A, CD58, BMP2K, IFI16, GLRX, UBE2E1, CDKN1A, RBX1, TMEM126B, RPL26L1, LIG4, DDIT3, KDM6A, SHROOM2, ZNF185,
WEE1, UGCG, ATP5MF, TCEAL9, TXNDC9, G3BP1, NAMPT, GOLT1B, HNMT, PLAAT4, CD52, DENND1B, HECA, H1-0, ELP1, E2F8, CHST2, HSPB8, SERPINA3, MYB, RAD23B, ACP1, PSMA3, DCP2, FZD6,
GTF2B, MAGEA12, VAPA, SPRR1A, PHF11, ATG5, MARK1, ABLIM1, GMFG, MRPL42, H1-2, ASNSD1, PPBP, MSL2, BORA, ASPN, GGH, IDH3A, GPALPP1, TM4SF1, DDX3X, YAF2, ODR4, CD36, MTF2,
ORC4, TAF1A, ORM1, GABARAPL2, RESF1, PLEKHF2, CCNE2, MRPL13, EXOSC8, CDK8, COL2A1, MTRF1, NPL, LTB, MYC, KIN, CMAS, EFEMP1, USP15, HDGFL3, GPC3, ZFPM2, SP140L

Decreased expression (250):
PCNA, RPS4Y1, GRB7, KRT7, RARRES1, SPON1, MLPH, INSM1, STUB1, SLC4A4, HEY1, SPARC, EREG, PUF60, NR2F1, ACTA2, OXA1L, SEMA3C, GPM6A, XYLT1, NEBL, CHGB, PRPF8, SNRPB, CYBA,
CPS1, PTPRN2, LIMCH1, FASN, LPCAT1, TCTA, MEIS2, KCNJ15, MLEC, KDM5D, ICMT, ASRGL1, TOX3, LMO3, TFF1, SERPINB6, RNPS1, PCSK1, DEGS1, TRIP13, AUTS2, OXTR, MUC16, KIF3B, CLSTN1,
MBOAT7, EIF1AY, CD300A, COL4A5, ZNF160, PYGB, MARCKS, COL4A6, THBS1, FHL1, LAMB1, NFASC, PROM1, SH3BP4, PFKFB3, FEZ1, CX3CR1, SFRP1, SNAP25, UPK1B, RCAN2, H2AX, MGLL, BHLHE41, CPE,
AKR7A2, IDH3B, P4HB, SLC2A4RG, PIP, FTO, SORL1, PRKDC, RAB40B, ALDH1A3, PTGER2, CNPY3, PGAM1, TUBA1A, FBN2, HDLBP, CIRBP, VEGFA, MN1, CLDN3, IMPDH2, AQP1, ACKR3, GPD1L, AQP9,
B4GALT5, TIMP1, APEH, NPIPB3, NBL1, NME4, BPHL, ATP8B1, KCNK3, DKK3, PDZD2, RFNG, STK10, AGTR1, DPYSL3, ZBTB38, GPC1, SLC39A8, CNR1, GSE1, NTRK2, ZNF331, IRAK1, DHTKD1, PGAP3,
FCGBP, SRC, PSMD3, ACAT1, CYC1, BCHE, PCK1, MEN1, QDPR, ADAMTS1, GPRC5B, SRPRA, PTDSS1, LDOC1, SLC12A2, DACH1, PFKP, SLA, RRBP1, EPRS1, TUFM, SCRIB, RBPJ, HIP1, CD44,
PLCB4, FPR1, NETO2, COLEC12, GUSBP3, TTC3, KIAA0930, LGALS1, SEMA5A, INPP5A, SSRP1, ISYNA1, RNF167, SF3B3, DST, DDX3Y, SEPTIN9, GREM1, ENC1, EPHB2, MYRF, LITAF, CPSF1, IDH2, FCGR2A,
CNTN1, SNX5, CDC25B, SLC5A6, ST14, TBXAS1, SMARCA2, POLR2E, GTF2H3, ABHD11, MEIS1, ST6GAL1, NCOR2, AXL, RAPSN, METRN, LGR5, PBLD, MAP3K5, SFTPA2, MCF2L, PDZRN3, LASP1, LAPTM4B, HYOU1,
PRR11, DHFR, COG7, PRR7, MCM2, NF2, TMEM230, CAMK2N1, SEC61A1, TNIK, PTPRD, SPOCK2, SLC75A1, EPN2, TRIM28, HSP90B2P, EPHX1, GPX4, MCM5, PITPNC1, INHBA, TCF25, PODXL, ERBB4, CSNK1E,
DDR2, RPS6KA1, AKT1, DNPH1, ZNF721, AKR1B1, ZNF652, A2M, CYB5R3, GNG4, LIG1, PCGF2, SLC19A1, TLE4, ACSL1, ZW10, FXYD6, BAMBI, EDN1, VPS51, ATP9A, DDX11, SCG5, ACADVL, MICAL1
